Set: BICD2
Species: Homo sapiens
Database: Harmonizome dataset CM4AI KOLF21J CRISPRi Gene Perturbation Atlas
Description: bicaudal D homolog 2 (Drosophila). This gene is one of two human homologs of Drosophila bicaudal-D and a member of the Bicoid family. It has been implicated in dynein-mediated, minus end-directed motility along microtubules. It has also been reported to be a phosphorylation target of NIMA related kinase 8. Two alternative splice variants have been described. [provided by RefSeq, Jul 2008] (NCBI Entrez Gene Database, 23299)
Set type: gene perturbation
Association: gene-gene perturbation associations by differential expression of gene A following perturbation of gene B
Measurement: gene expression by RNA-seq

Increased expression (215):
TM4SF19, OR1C1, RDH8, LTF, OR52A5, CA9, CD5, ANGPTL6, HSPB6, THPO, DRD2, FOXJ1, GJA3, ADH6, KCNA7, LY6L, CEACAM16, GYS2, TBX20, PRSS41, PNMA5, HES7, TCHH, NDST4, LAX1,
AKR7L, TNFRSF6B, SPATA31A6, CARD18, SLC5A1, IGFL2, SCG2, MYBPC3, CXorf65, TRPC5OS, B3GNT6, OIT3, PTK6, HBZ, SPINK14, GNRH2, S100A9, ADAT3, ANKK1, MS4A15, SLC39A2, TNFSF10, BATF, OLIG3, PAX8,
GJB2, PRDM16, SLFN11, PDF, IL1RN, ALG10B, PGLYRP3, CDK5R2, TCF23, CREB3L3, TBX3, RCVRN, ST6GALNAC1, ADAMTSL4-AS2, PRRT1B, SRARP, SERTM2, MYMK, TEX13C, MPIG6B, SPATA46, ZAN, RNF113B, KLHL33, CDX2,
ACTL10, PRB1, FAM3D, RNF227, PLVAP, RNF17, SPATA31H1, MAGEB1, ZNF575, NR1I3, CBLN3, ANXA10, FCGR2B, VSX2, TNFRSF14, EDAR, LY6S-AS1, CRTAM, SLC25A52, ZNF132, BTNL3, NIPAL4, CBX8, MAB21L2, GABRR1,
PCDHGA3, ALAS2, MORC1, ABCA13, HMGCS2, SLFN12L, PRSS55, IL12A, ZMYND15, MAGEB17, PMP2, MUC17, VWA3B, GPR61, IBSP, BCL2L15, GSC2, WNT10B, LMX1B, CXorf58, OR52N4, PLA2G12B, SLC4A1, IL40, OTOP3,
IL19, LRRK2, SST, ASTL, PTPN20, OCM, LST1, PATE1, LANCL3, LRRC38, RTP3, PSD2, SPAG8, PSMA8, SMCO3, CD101, ASCL2, GALNT5, ANGPTL3, IL17F, NKPD1, MYOZ2, TMEM45B, LRRC74B, NMUR2,
ANKRD2, AQP1, ABCA4, MAS1, APOL6, TRPV3, CRHR1, PCDHA1, CCDC126, FOXL2, KIAA2012, AKR1D1, ANKRD42-DT, RPA4, SLC39A4, LCP1, DDX4, ETV2, ZBTB17, GPR75-ASB3, SCO2, FBXL7, NBPF20, TUBGCP6, EXOG,
RCL1, CRTC1, MAPK3, PYGM, DHDDS, MORC3, CREG2, ABCF3, ZIC3, TMEM51, TTC9, DPP7, TMEM17, ANKAR, PRSS22, YIPF7, SVEP1, SRGAP2B, SLC35A1, RPRD2, MSRB2, RMDN3, NUMA1, GPR82, STK10,
CYB5R5, HCFC1R1, ESRRA, LOC124902694, CMTM1, CLPP, NR1D1, ZBED11, ANKRD16, CCDC169, TST, ZDBF2, TRIM22, GNAI1, ARAP3

Decreased expression (90):
- MMP3 (matrix metallopeptidase 3)
- DNAH7 (dynein axonemal heavy chain 7)
- LRG1 (leucine rich alpha-2-glycoprotein 1)
- BAIAP3 (BAI1 associated protein 3)
- RIMBP2 (RIMS binding protein 2)
- TNR (tenascin R)
- CATSPERT (catsper channel auxiliary subunit tau)
- PCDHGA1 (protocadherin gamma subfamily A, 1)
- PLK2 (polo like kinase 2)
- LOC107986837 (uncharacterized LOC107986837)
- AMBP (alpha-1-microglobulin/bikunin precursor)
- PCDH8 (protocadherin 8)
- C9orf152 (chromosome 9 open reading frame 152)
- OPRL1 (opioid related nociceptin receptor 1)
- COL15A1 (collagen type XV alpha 1 chain)
- CALCA (calcitonin related polypeptide alpha)
- MSC (musculin)
- DSG3 (desmoglein 3)
- WDR64 (WD repeat domain 64)
- MTMR11 (myotubularin related protein 11)
- IRF5 (interferon regulatory factor 5)
- TBX22 (T-box transcription factor 22)
- FRK (fyn related Src family tyrosine kinase)
- SLC22A11 (solute carrier family 22 member 11)
- CHRNG (cholinergic receptor nicotinic gamma subunit)
- PCDHGA9 (protocadherin gamma subfamily A, 9)
- BTBD16 (BTB domain containing 16)
- APOB (apolipoprotein B)
- ZNF541 (zinc finger protein 541)
- SLC22A24 (solute carrier family 22 member 24)
- POTEF (POTE ankyrin domain family member F)
- TMEM150B (transmembrane protein 150B)
- IL1A (interleukin 1 alpha)
- ALDH3B1 (aldehyde dehydrogenase 3 family member B1)
- MYOCOS (myocilin opposite strand)
- FSHR (follicle stimulating hormone receptor)
- LPAR5 (lysophosphatidic acid receptor 5)
- ANKFN1 (ankyrin repeat and fibronectin type III domain containing 1)
- CNTD1 (cyclin N-terminal domain containing 1)
- CRAMP1 (cramped chromatin regulator 1)
- MTF2 (metal response element binding transcription factor 2)
- HYCC1 (hyccin PI4KA lipid kinase complex subunit 1)
- HNRNPA1L3 (heterogeneous nuclear ribonucleoprotein A1 like 3)
- ASMT (acetylserotonin O-methyltransferase)
- NCMAP (non-compact myelin associated protein)
- VPS18 (VPS18 core subunit of CORVET and HOPS complexes)
- FAM151A (family with sequence similarity 151 member A)
- BEND6 (BEN domain containing 6)
- MED24 (mediator complex subunit 24)
- PRRX2 (paired related homeobox 2)
- XTBD1 (XRN2 binding domain containing 1)
- FIGNL1 (fidgetin like 1)
- SHISAL1 (shisa like 1)
- PCGF5 (polycomb group ring finger 5)
- PID1 (phosphotyrosine interaction domain containing 1)
- SLC25A43 (solute carrier family 25 member 43)
- SGCD (sarcoglycan delta)
- TNFSF12 (TNF superfamily member 12)
- NELFB (negative elongation factor complex member B)
- H1-4 (H1.4 linker histone, cluster member)
- FYB2 (FYN binding protein 2)
- ARHGEF5 (Rho guanine nucleotide exchange factor 5)
- EID3 (EP300 interacting inhibitor of differentiation 3)
- ANKRD26 (ankyrin repeat domain 26)
- TIMM21 (translocase of inner mitochondrial membrane 21)
- ETS1 (ETS proto-oncogene 1, transcription factor)
- NISCH (nischarin)
- TPX2 (TPX2 microtubule nucleation factor)
- DENND11 (DENN domain containing 11)
- USP1 (ubiquitin specific peptidase 1)
- MGAT3 (beta-1,4-mannosyl-glycoprotein 4-beta-N-acetylglucosaminyltransferase)
- ZBTB8A (zinc finger and BTB domain containing 8A)
- CACNA1I (calcium voltage-gated channel subunit alpha1 I)
- OSGIN2 (oxidative stress induced growth inhibitor family member 2)
- ADPRHL1 (ADP-ribosylhydrolase like 1)
- FMO1 (flavin containing dimethylaniline monoxygenase 1)
- SLC13A5 (solute carrier family 13 member 5)
- CYB5R3 (cytochrome b5 reductase 3)
- RGS22 (regulator of G protein signaling 22)
- PPP2CA (protein phosphatase 2 catalytic subunit alpha)
- OVCH2 (ovochymase 2)
- PCDHA4 (protocadherin alpha 4)
- PSMC1 (proteasome 26S subunit, ATPase 1)
- PPP2R3B (protein phosphatase 2 regulatory subunit B''beta)
- SSU72 (SSU72 homolog, RNA polymerase II CTD phosphatase)
- LZTS1 (leucine zipper tumor suppressor 1)
- RDH10 (retinol dehydrogenase 10)
- RBMS1 (RNA binding motif single stranded interacting protein 1)
- FAM20C (FAM20C golgi associated secretory pathway kinase)
- SOCS7 (suppressor of cytokine signaling 7)
